Set: UTS2R knockdown 96h A375
Species: Homo sapiens
Database: Enrichr library L1000 Kinase and GPCR Perturbations
Set type: genes differentially expressed after knockdown, knockout, mutation or overexpression of the named gene
Resource: https://clue.io/

Up-regulated or higher (300):
AAK1, ABCB9, ACAD10, ACKR2, ACTL7A, ADAMTS7, ADAMTSL4, ADAT1, ADGRF1, ADTRP, AKAP13, ARID3B, ARPP21, ARR3, ATG12, ATP13A3, ATP8B3, ATXN10, AURKC, BCL2L10, BLTP3B, BRIX1, C1D, CACNA1B, CACTIN,
CAMK1G, CAPN3, CATSPERZ, CCDC91, CCL24, CCT8, CD209, CDH15, CDH4, CDK13, CDKN2A, CDKN2AIP, CENPC, CEP162, CFAP46, CHRNB4, CILP, CLCA1, CLDN16, CNR2, CRELD2, CRKL, CRX, CSDE1, CSRNP3,
CTIF, CUL3, CXCL2, DAAM1, DCK, DCUN1D4, DDX27, DDX42, DDX52, DESI1, DESI2, DICER1, DIMT1, DNAI2, DNAJB14, DNAJC16, DNAJC4, DNTTIP2, DPM1, DPP3, DRD5, DRICH1, DUSP7, EAPP, EIF2B4,
EIF3J, EIF3M, ELSPBP1, EPHB1, EXOSC10, EZH2, FAM50B, FANCA, FASTKD2, FBXO22, FCF1, FGF21, FLCN, FN3K, FYCO1, G6PC2, GDF11, GEMIN2, GEMIN7, GFOD1, GNL3LP1, GPR20, GPR3, GPT, GTF2A1,
GTPBP2, GTPBP4, GYS2, H2BC9, HAND1, HBS1L, HEATR3, HEMK2, HERC2, HMBOX1, HOXC13, HR44, HTR1A, ICE1, IDO1, IGLV4-60, IP6K1, IQCB1, ITIH3, KCNB1, KCNIP2, KEL, KIF2A, KLHL21, KRT36,
KRT38, KTN1, LIN37, LINC02249, LRP5L, LTB4R, LYPLA1, LYPLA2, LZTS1, MADCAM1, MAL, MAP2K1, MASP2, MATK, MCCC1, MEIS2, MEX3C, MFN1, MFSD12, MGC2752, MIEF1, MIOS, MRPL46, MSMB, MT4,
MTMR2, MTMR9, MYC, NAP1L3, NBR2, NCBP1, NCF4, NEFM, NEU3, NEUROG3, NFKBIB, NOC2L, NOS1, NPC1, NPHP1, NPHP4, NRDE2, NUMA1, NUP205, NUP42, NUP58, OR10J1, OR2J3, P2RX1, P2RX2,
PAK1IP1, PARP1, PCDHGA8, PDHX, PES1, PGAM1, PHF14, PHGDH, PHOX2A, PIGK, PIK3R3, PKN1, PKP2, PLA2G2E, PLEC, PODNL1, POLR1C, PPP4R4, PRDM12, PRDM14, PREP, PRKAG2, PRRC2A, PUM3, PUS7,
PXDC1, QKI, RALGAPA1, RANBP1, RANGAP1, RAP1GAP, RAP2B, RARS1, RASAL2, RASGRP2, RBL2, RBM28, RBM41, REG1CP, RHOBTB2, RLBP1, RNASEH1, RNMT, ROPN1B, RPP38, RRAGD, RRP12, RRP8, RRP9, S100A5,
SAG, SCN8A, SCNN1G, SCRIB, SCTR, SDHD, SEC63, SERPINB10, SFSWAP, SGTA, SH2D3C, SH3BP5, SH3GLB2, SIAH1, SIGLEC8, SIRT3, SIX5, SKI, SLC16A8, SLC1A1, SLC35F5, SLC8B1, SMNDC1, SNAP23, SNCAIP,
SPIN1, SPRR2C, SRP72, STAM2, STK25, SUCLA2, TASOR2, TBCB, TCEAL4, TCF20, TCP11L1, TEX10, TEX13B, TGFB2, THPO, THUMPD2, TLX2, TMOD1, TNIP3, TNP1, TOB2, TRABD, TRAF4, TRAF5, TRH,
TRMU, TTC23, TTC4, TTLL12, TTLL7, TUBA1B, UBIAD1, UCHL5, ULK1, USP1, USP47, VPS13A, VPS13C, WDR33, WWC1, YWHAH-AS1, ZBED4, ZFTRAF1, ZNF154, ZNF180, ZNF512B, ZNF589, ZNF614, ZNF787, ZNHIT6

Down-regulated or lower (300):
ST8SIA4, ADORA1, ZMYM4, EHMT1, PARM1, OCA2, GGPS1, GRIN2B, CDC25A, CHRM2, TBXAS1, TMEM214, GPR45, SEMA6B, SNAP25, UBXN4, DNM1, ADGRE3, RBM4, KLHL22, ATP5IF1, GLB1, SMU1, AKAP6, RPS26,
GNAS, FAT1, KCNAB3, ARHGEF5, OSGIN1, ANKMY1, SGCD, KRT85, GRIA4, SYT2, PRR3, NOVA2, FGF5, MCM3AP, SUOX, SURF2, CHRNE, HIGD1B, C13ORF41, CEACAM21, HTR3B, RPN1, TAF5, GIP, MAPK1IP1L,
COX8A, TPP1, NDUFAF5, STAG3L4, CHRNA6, TRMT1L, GPRIN2, OCRL, P3H1, MYO16, SPAST, RPS3A, ABHD14A, PYCR3, GRK2, KCNC3, STAT2, CBR1, TSPO2, RPS20, MYH15, ATP1B2, CLDN9, SSR1, SMIM2,
LRP1, SMC1A, CAPZB, CDKL5, NFKBIA, ADAM11, PLA2G4A, GRM7, GLT8D1, KMT5B, TUBA8, EIF4EBP2, RNF103, ALG13, PTPN13, GUCA1B, DSCC1, SNX17, ANAPC13, GET1, GOSR2, PRDM9, GOLGA2P5, ZFP30, RTL8A,
PIGC, ADAM12, SH3TC2, ING4, SLC35F6, VPS50, TGFBR2, BRCA2, CLIP1, CDC25C, KIR3DS1, STUB1, SYTL2, SIGLEC9, GSR, UBE2L3, FLOT2, IGHG1, PPIL2, KCNK10, OR7A5, LOC100131532, PNPLA2, VENTX, BLOC1S1,
PDHB, IFNA16, LGALS14, BLTP1, RPL29, SSX3, FBXO34, KIAA1654, CZIB, F2RL3, RFC3, CENPI, SSH3, SPCS1, CDK4, SNRNP70, GRTP1, SEC13, SP2, RGS17, ENG, HTR6, DUS2, RCE1, MPZL1,
CLASP2, PRAF2, NFKB1, ATP13A2, CEBPA, DCAF11, OAS3, NAA11, JMJD6, COPA, RPL21, PLEKHS1, RS1, HEXA, FAM153A, IPO8, ZFHX3, TES, CROCCP3, ATG10, ITGAE, MIR622, SLC38A10, FHL3, KDELR3,
OSGEPL1, KCNE5, PRRC1, GMEB1, ANO10, AGTR2, CCDC33, TBX5, TASOR, SLC11A1, TMEM50A, PCDHA2, PAM, PCDHA3, LRRC75B, TRPM3, ZFPL1, RNF17, UBE2L6, NOVA1, MBTPS2, SLC19A3, IGBP1, CTSL, DVL2,
RPSA, SLC44A1, ZNF816, POFUT2, TMEM80, NME8, AVPR1B, PTPRJ, SCCPDH, OR7A17, CDK2, CHRNA10, PDE12, WAS, CLSPN, OR1F2P, UBC, RPL30, CPAP, HYI, IDI2-AS1, OR3A2, OR2F1, KRTAP1-3, IFI30,
GRIA3, PTPN21, FAM149B1, AMELY, OXA1L, ALKBH4, LAMA3, UQCR10, KCTD9, BMP1, RECQL5, HSD17B3, RPL4, HMGCS1, NECAB3, GSS, WSCD1, FRS2, P4HA2, PHEX, THAP10, DHFR, LOC100128640, TYMS, MON2,
RPS3, LOC400084, RPL41, HGC6.3, BCS1L, PLSCR3, NCR2, HAVCR1, EFCAB14, C11orf68, LOC100499177, MINPP1, HAUS4, ZNF212, RPL32, TEX28, TMEM140, RAB1A, NEUROD4, NIPSNAP1, GPATCH2, MRM2, KRTAP2-4, ZNF221, TREX2,
SCYL2, RASA3, BCAP29, PAX3, FLJ11292, APBA1, ADCY10, TPGS2, CALM2, IL1RAPL1, POU6F1, ZNF253, AQP6, NR2E3, FUT3, RPS4X, TLK1, CTDSPL, RPL13A, AIP, SIRT5, DNAH2, GRIK2, SGK2, LSS
